Organism: Homo sapiens
Source: Harmonizome dataset LINCS L1000 CMAP Signatures of Differentially Expressed Genes for Small Molecules
Set type: small molecule perturbation
Association: gene-small molecule associations by differential expression of gene following small molecule perturbation
Measurement: gene expression by L1000 assay

Increased expression (86):
IRS2, RSRP1, FOS, ADAM28, MAN1A1, ADGRG2, HPGD, ENPP2, NCOA2, EPB41L3, RGS1, TLE1, FZD7, ADH1B, VCAN, C1S, TXNIP, TOB1, SYNE2, TSC22D3, APOD, CXCL12, ZFP36L2, RASGRP1, 1060P11.3,
DEFB1, RGS2, CLDN10, MSX1, CCNG2, HNMT, CA12, COL5A2, CCDC47, NFIL3, EPHA3, CLEC11A, ZMYM2, SIK1, FGFR2, TCF4, LUM, MGP, ARG2, ZFAND5, CD93, ID3, AEBP1, VAV3, DEPTOR,
COL15A1, AKR1B10, EEF1A2, A2M, DUSP1, CPE, HSPA2, TMT1A, KLK6, DNAJC12, IGF1R, SKAP2, FRZB, MAF, KAZN, CYP1B1, GPRC5B, SOD2, COL3A1, HEY1, IL17RB, NDRG1, IDH2, FKBP5, HOXA5,
SRGN, HS2ST1, HP, NEU1, GPM6B, OLFM1, ID2, HERPUD1, AKR1C3, GPNMB, MTUS1

Decreased expression (121):
SPRY2, EGR3, PTPN12, ABCC3, TM4SF1, EFNB2, ADO, PHLDA2, PAWR, GLIPR1, SMURF2, CXCL3, EIF4A1, MEG3, SNAP25, SYNJ2, SMAD3, F2RL1, NRIP1, PFKP, IL1B, KRT18, ITGB2, MSMB, SERPINE1,
HMGA2, TMEM158, UGCG, PLAC8, OSBPL8, PDGFA, AXL, IER2, STARD13, PLAUR, CA1, EHD1, CAVIN1, INHBA, AMDHD2, JUN, MICAL2, SFN, IL6, FOSL1, ANGPT1, FHL2, LOXL2, CCN1, ADM,
RPIA, MAFF, ZNF395, G0S2, ODC1, EREG, KIF5B, HBEGF, CDCA4, UAP1, SERPINB2, TNPO1, CXCL1, CST6, MAP2K3, AMOTL2, IER3, ANPEP, NEBL, EMP1, SLC25A37, PLEC, DUSP6, ANXA3, DKK1,
LAPTM5, IGF2BP3, DUSP4, DUSP5, PLAU, ADORA2B, PHLDA1, CD44, ZBED2, UPP1, B4GALT5, MYLK, ADRB2, SPAG4, C3AR1, PMEPA1, MAP1B, DUSP14, DICER1, THBS1, SRRM2, F3, CCND1, AMD1, DUOX1,
TTC3, ENC1, COL4A5, URI1, MALL, LDLR, LGALS1, MET, TACSTD2, CEACAM6, ALDH1A3, CDC42EP3, SATB1, DACH1, HAS2, SPP1, TNFRSF12A, DUSP7, ELK3, CTSZ, KYNU

Gene set: BRD-K49328571_dasatinib_MCF10A_3_h_3.33_um
